Set: CPC013 PC3 6H-BRD-K48950795-10.0
Species: Homo sapiens
Database: Enrichr library LINCS L1000 Chem Pert
Set type: genes differentially expressed after treatment with a drug or compound
Resource: https://clue.io/

Up-regulated or higher (68):
- ALDH3A1 (aldehyde dehydrogenase 3 family member A1)
- ALPK1 (alpha kinase 1)
- ANGPT2 (angiopoietin 2)
- AP1S1 (adaptor related protein complex 1 subunit sigma 1)
- APAF1 (apoptotic peptidase activating factor 1)
- APMAP (adipocyte plasma membrane associated protein)
- ARHGAP28 (Rho GTPase activating protein 28)
- ASPH (aspartate beta-hydroxylase)
- ATF1 (activating transcription factor 1)
- ATXN10 (ataxin 10)
- AURKA (aurora kinase A)
- BBIP1 (BBSome interacting protein 1)
- CA4 (carbonic anhydrase 4)
- CARMIL1 (capping protein regulator and myosin 1 linker 1)
- CCL5 (C-C motif chemokine ligand 5)
- CDC14B (cell division cycle 14B)
- CEP68 (centrosomal protein 68)
- CLCNKB (chloride voltage-gated channel Kb)
- CLU (clusterin)
- CROCCP3 (CROCC pseudogene 3)
- CTSE (cathepsin E)
- CYP1A2 (cytochrome P450 family 1 subfamily A member 2)
- CYP3A43 (cytochrome P450 family 3 subfamily A member 43)
- DICER1 (dicer 1, ribonuclease III)
- DIPK2B (divergent protein kinase domain 2B)
- EHMT1 (euchromatic histone lysine methyltransferase 1)
- EI24 (EI24 autophagy associated transmembrane protein)
- ENDOU (endonuclease, poly(U) specific)
- ENPP1 (ectonucleotide pyrophosphatase/phosphodiesterase 1)
- ENSA (endosulfine alpha)
- GINS3 (GINS complex subunit 3)
- GPR22 (G protein-coupled receptor 22)
- HDAC6 (histone deacetylase 6)
- HEMK1 (HemK methyltransferase 1, mitochondrial release factors N(5)-glutamine)
- HLA-DRA (major histocompatibility complex, class II, DR alpha)
- HNRNPH3 (heterogeneous nuclear ribonucleoprotein H3)
- HTR5A (5-hydroxytryptamine receptor 5A)
- IBTK (inhibitor of Bruton tyrosine kinase)
- IDH3A (isocitrate dehydrogenase (NAD(+)) 3 catalytic subunit alpha)
- IL17RC (interleukin 17 receptor C)
- INF2 (inverted formin 2)
- ING1 (inhibitor of growth family member 1)
- IQCC (IQ motif containing C)
- ITPR1 (inositol 1,4,5-trisphosphate receptor type 1)
- L1CAM (L1 cell adhesion molecule)
- LAPTM4A (lysosomal protein transmembrane 4 alpha)
- LHX1 (LIM homeobox 1)
- MEAK7 (MTOR associated protein MEAK7)
- MIA2 (MIA SH3 domain ER export factor 2)
- MTMR1 (myotubularin related protein 1)
- NEUROG3 (neurogenin 3)
- NFIB (nuclear factor I B)
- NOS3 (nitric oxide synthase 3)
- NPAT (nuclear protein, coactivator of histone transcription)
- NPHP4 (nephrocystin 4)
- NPR2 (natriuretic peptide receptor 2)
- NRG1 (neuregulin 1)
- NTS (neurotensin)
- OR10J1 (olfactory receptor family 10 subfamily J member 1)
- OR2B2 (olfactory receptor family 2 subfamily B member 2)
- P2RY14 (purinergic receptor P2Y14)
- P2RY2 (purinergic receptor P2Y2)
- PPP2R5B (protein phosphatase 2 regulatory subunit B'beta)
- PVR (PVR cell adhesion molecule)
- RBCK1 (RANBP2-type and C3HC4-type zinc finger containing 1)
- REEP5 (receptor accessory protein 5)
- TMEM106C (transmembrane protein 106C)
- TMEM230 (transmembrane protein 230)

Down-regulated or lower (20):
CD3G BABAM2 PSME2 ARL6IP1 ABCC8 EGFR OXCT1 DGCR5 FHL2 TFDP1 LSR SQOR EED MAPKAPK2 ABCC6 ATP2A3 DDX3X PRR15L CD4 PPIG
